Organism: Homo sapiens
Source: Enrichr library L1000 Kinase and GPCR Perturbations
Set type: genes differentially expressed after knockdown, knockout, mutation or overexpression of the named gene
Resource: https://clue.io/

Up-regulated or higher (300):
ABCG5 ACR ACTA2 ACVR1B ADAM5 ADD2 ADRA1A AFP AGRP AKAP5 ALDH1L1 ALX4 AMELX AMELY ANGPT4 ANKRD26 APAF1 APOF ARHGAP26 AVPR1A AZGP1P1 B3GALT1 B4GALT6 BAG6 BHLHE40
BTBD7 BTN2A3P BTNL2 C11ORF48 C1QTNF1 C9ORF38 CA5B CACNA1G CACNA2D1 CAPN2 CCDC57 CDC14A CDK2AP2 CDON CEP295 CFHR2 CHAT CHRNA6 CHST4 CIITA CISH CNOT4 CNOT6 CNTN2 CNTNAP3B
CPN1 CSF2 CSGALNACT2 CSHL1 CTAGE1 CUL3 CYP2E1 CYP3A7 CYSLTR2 DDO DESI1 DIAPH2-AS1 DNAJC28 DOP1B DRD2 DRICH1 EDN3 ELP6 ELSPBP1 EOGT EPM2A ERAP1 EVI5 EXOSC1 F11
F9 FAM163A FAM204A FAM224A FBXL12 FBXL18 FBXO21 FCF1 FETUB FN3K FRYL FSCN2 FTSJ3 GABPB1-IT1 GABRG3 GBX1 GHRHR GJB4 GLI2 GLMN GON4L GPATCH2L GPR31 GPR50 GPR75
GPX5 GRM8 H6PD HCG4B HCN4 HECW1 HES2 HESX1 HIVEP3 HNRNPA3 IFNA1 IFNA21 IFNA6 IFT54 IGHV5-78 IL23A IL26 IL4R IMPG1 ITGB8 ITPR1 ITSN2 KCMF1 KCNA6 KCNH1
KCNMB2 KCNQ4 KIAA1654 KIR3DL1 KIR3DS1 KLF12 KLHL21 KLHL28 KLHL29 LCT LECT2 LGALS8 LINC01558 LMAN2 LMX1B LOC100131298 LOC100505870 LOC100507164 LOC730227 LPAL2 LRAT LRRN2 LUZP1 LYZL6 MAGOH2P
MAP7D3 MAPK4 MASP1 MATN1 MBTD1 MED14 MED31 MFSD12 MLLT10 MRPL12 MT4 MTMR8 MTOR MTRF1 MYB MYL9 NABP1 NCR2 NFKB2 NFRKB NLGN4Y NMT1 NPHP1 NR6A1 NSUN7
NTSR2 OR12D3 OR2B2 OR2H1 OR2J2 OR3A1 OTUD7B P2RY4 PACC1 PAPOLG PAX9 PCDHA9 PCNX2 PDCD2 PDE12 PDE4C PDGFB PDIA6 PHLPP1 PIWIL2 PLA2G12A PLA2G2E PLA2G4A PLEKHA8P1 PLEKHG3
PLEKHO2 POU6F2 PPP4R2 PPP6R1 PPY PRDM10 PRDM11 PRKG1 PRPH2 PRPSAP2 PSG1 PSG11 PTPRO PTPRT R3HDM1 RAB40A RAMP2 RASA2 RASAL2 RASSF8 RCOR3 RGS11 RGS6 RHPN1-AS1 RIMS2
RNF39 RPA4 RPS3 RPS6 RRP12 RTL10 RUNX1 RXFP3 RXRG SBNO1 SEC24D SEC63 SEPTIN2 SHBG SIK2 SLC22A2 SLC2A11 SLC38A4 SLC7A4 SNAPC4 SNX6 SPACA1 SPAG11B SPIN2A SPINT3
ST8SIA5 SUMO4 SUPT7L TAAR2 TAAR5 TACR1 TACR3 TAF13 TAF5L TAS2R3 TAS2R7 TAS2R9 TBX1 TBX5 TDG TESPA1 TEX28 THAP7 TLK2 TRIM52 TRMT11 TSHZ2 TSSK1B TTC23 TTLL5
TTTY2 TUB TULP2 TXNIP TXNRD1 ULK1 USP46 VAV3 VPS13D VPS37A VPS53 WFDC8 WNT3 ZIM2 ZNF132 ZNF221 ZNF225 ZNF254 ZNF292 ZNF345 ZNF549 ZNF7 ZNF749 ZNF79 ZSCAN9

Down-regulated or lower (300):
AACS, ABCA2, ABCB8, ABCB9, ABCG4, ACADS, ACE, AGFG2, AHCYL1, AKR1B1, AKR7A2, ANKMY1, APBB1, APPBP2, APPL2, ARFGAP2, ARFRP1, ARHGEF5, ARL5A, ARSA, ASF1B, ASPH, ATP5F1B, ATP5PO, ATP9B,
ATXN2L, ATXN7, B9D2, BAP1, BASP1, BBLN, BLMH, BMP3, BOLA1, BORCS8, C6orf47, CACNA1A, CACNG1, CAPN10, CARTPT, CAT, CCNJ, CD320, CDC25B, CDC25C, CDCA8, CDK16, CDK5, CDX2, CENPO,
CHRD, CLIP1, CMC2, CMC4, COL5A3, COPS6, COX8A, CPS1-IT1, CREBBP, CSTPP1, CTDSPL, CTNS, CUBN, DCAF15, DCAKD, DCTN2, DDX28, DDX39A, DGKE, DNAJC22, DNM2, DNPH1, DPF1, DRD4, DRG1,
DUS2, E2F1, EDAR, EEF1AKMT2, EFL1, EFNA4, EGOT, EHMT1, ELAC2, ENOPH1, ENTPD2, EXOG, EXT1, FAAP100, FAM110D, FASTK, FAT1, FBRS, FLJ13224, FOXO3, FSHR, GAB2, GALK1, GAREM1, GBX2,
GDF15, GDI1, GIPR, GK3, GLP2R, GLRA1, GOLGA1, GPR135, GPRIN2, GRM1, GSTM2, GUCA1B, GUCY2F, H2BC11, H3-4, H4C13, HCRT, HCRTR1, HEXA, HIF1AN, HPRT1, HSPA9, HYDIN, IGFALS, IGH,
ILF3, ISCU, ITGB3, ITGB5, JADE3, KCNC2, KCNC4, KCNJ9, KDSR, KHDRBS3, KHK, KLHDC3, LANCL2, LARP4, LCMT1, LHX1, LIG3, LOC100507284, LRRC20, LUC7L2, MACROD1, MAPRE3, METTL2B, MGAT4B, MGMT,
MICU1, MIOS, MKRN1, MKS1, MLL4, MTHFSD, MTMR14, MTNR1B, MTSS2, MUL1, MYO1C, NADK, NCKIPSD, NCOA1, NCOA3, NCS1, NDE1, NDST1, NEUROG3, NFS1, NKX6-1, NOP56, NPAS2, NPHS1, NRF1,
NXF1, OAZ1, OGG1, OPRL1, OSBPL10, P2RX3, P2RY10, PAK1, PANK4, PCDHA3, PCIF1, PCNP, PDHX, PDLIM2, PDSS1, PGK2, PIGQ, PIK3C2G, PIK3R3, PLA2G15, PLEKHH3, PLK1, PMM2, POLD3, POLE,
POLG, POMT1, PPIB, PPIEL, PPP1R2C, PPP2CB, PRKCG, PRNP, PRR16, PRRC2A, PTPRG, PTTG3P, PURG, PWP1, QSER1, R3HCC1, RAD9A, RBBP8, RECQL5, REM1, REST, RETREG2, RHBDL1, RND1, RNF111,
ROM1, RPS20, RPS6KB1, RTEL1, SDHB, SETD1A, SH2B1, SHPK, SLC2A4, SLC39A6, SLC4A4, SLC6A15, SLC9A5, SMARCC2, SMG6, SNRPA1, SNX27, SOCS3, SP3P, SPATS2, SPCS1, SPI1, STEAP1B, STK24, SUZ12,
SYDE1, SYNGR3, TAOK2, TBC1D29P, TECPR2, TEDAR, TEX11, TEX264, THRAP3, TIMM9, TLE1, TLE6, TMEM14B, TMEM151B, TMEM186, TMEM238L, TMEM63A, TMEM97, TNFRSF10D, TNPO2, TONSL, TOP3A, TOR4A, TP53TG5, TRAPPC12,
TRIM14, TRIM3, TRMT2A, TRPC4AP, TSPAN4, TSPAN9, UBB, UBR2, UBR7, UTS2, VGLL3, WASHC4, WDR55, WDR82, WIZ, XRCC1, YY2, ZBP1, ZDHHC18, ZFTRAF1, ZNF280A, ZNF3, ZNF324B, ZNF510, ZNF646

Gene set: PRLHR knockdown 96h A549
